Organism: Homo sapiens
Source: Harmonizome dataset Tahoe Therapeutics Tahoe 100M Perturbation Atlas
Set type: drug perturbation
Association: gene-drug perturbation associations by differential expression of gene following drug perturbation
Measurement: gene expression by RNA-seq

Increased expression (100):
MT2A RACK1 FTL HSPA5 FTH1 NDRG1 RPS12 P4HA1 PLOD2 RPL23 HSP90AB1 LOC112694756 RPS3 RPS27 TPI1 B2M AKAP12 HSP90B1 TXNIP PTGS2 NAMPT STC2 RPS19 RPL3 RPL26
NPM1 ERO1A RPL11 TPM3 PLIN2 RPL31 AHR ENO2 ACBD3 ARRDC3 RPL36 MRPS6 CSDE1 CD46 RPL30 RPL18 GLUL RPL37 SRRM2 CALR SDHA EEF2 PJA2 BASP1 ZCCHC7
PGK1 RPL7 ANGPTL4 SON CANX TXNRD1 MLEC HMGB3 RPL12 RPL37A SLC6A6 SOX9 CD109 KMT2C UBXN4 LAPTM4A SLTM SRRM1 SERINC1 HNRNPH1 FAM13A KDELR1 PAG1 YBX1 TTC3
CFB STC1 PPP1R15A SEC62 TMSB10 HLA-A PDIA6 RPL13A RPS17 GOLGA3 PRRC2C EIF4G1 IDS DDIT4 FBXO32 RPL21 SLC2A1 EREG AKAP9 MKNK2 MCFD2 VIRMA CD44 LDHA LIFR

Decreased expression (100):
- NRG1 (neuregulin 1)
- ASPH (aspartate beta-hydroxylase)
- GAPDH (glyceraldehyde-3-phosphate dehydrogenase)
- VCL (vinculin)
- EXT1 (exostosin glycosyltransferase 1)
- HMGA2 (high mobility group AT-hook 2)
- GBE1 (1,4-alpha-glucan branching enzyme 1)
- ZSWIM6 (zinc finger SWIM-type containing 6)
- ZC3HAV1 (zinc finger CCCH-type containing, antiviral 1)
- FNDC3B (fibronectin type III domain containing 3B)
- CYP1B1 (cytochrome P450 family 1 subfamily B member 1)
- ACTG1 (actin gamma 1)
- AEBP2 (AE binding protein 2)
- INTS6 (integrator complex subunit 6)
- TPT1 (tumor protein, translationally-controlled 1)
- PTMA (prothymosin alpha)
- GRB10 (growth factor receptor bound protein 10)
- PTK2 (protein tyrosine kinase 2)
- S100A6 (S100 calcium binding protein A6)
- TAS2R14 (taste 2 receptor member 14)
- HLA-B (major histocompatibility complex, class I, B)
- KCNMA1 (potassium calcium-activated channel subfamily M alpha 1)
- S100A10 (S100 calcium binding protein A10)
- PALLD (palladin, cytoskeletal associated protein)
- FN1 (fibronectin 1)
- LRMDA (leucine rich melanocyte differentiation associated)
- KCNQ5 (potassium voltage-gated channel subfamily Q member 5)
- POLR2A (RNA polymerase II subunit A)
- CADM1 (cell adhesion molecule 1)
- IMMP2L (inner mitochondrial membrane peptidase subunit 2)
- ITGA1 (integrin subunit alpha 1)
- EGR1 (early growth response 1)
- HSP90AA1 (heat shock protein 90 alpha family class A member 1)
- RABGEF1 (RAB guanine nucleotide exchange factor 1)
- STAT1 (signal transducer and activator of transcription 1)
- PDLIM5 (PDZ and LIM domain 5)
- MAML2 (mastermind like transcriptional coactivator 2)
- RAB7A (RAB7A, member RAS oncogene family)
- TRIO (trio Rho guanine nucleotide exchange factor)
- NCOA7 (nuclear receptor coactivator 7)
- RUNX1 (RUNX family transcription factor 1)
- RPL38 (ribosomal protein L38)
- LOC102724023 (glutamine amidotransferase class 1 domain containing 3B)
- RAB10 (RAB10, member RAS oncogene family)
- MKLN1 (muskelin 1)
- RPS24 (ribosomal protein S24)
- SYT1 (synaptotagmin 1)
- TBC1D8 (TBC1 domain family member 8)
- RPS21 (ribosomal protein S21)
- SQSTM1 (sequestosome 1)
- NXN (nucleoredoxin)
- ARIH1 (ariadne RBR E3 ubiquitin protein ligase 1)
- SOX5 (SRY-box transcription factor 5)
- KLHL5 (kelch like family member 5)
- IER3 (immediate early response 3)
- RASAL2 (RAS protein activator like 2)
- PRKCA (protein kinase C alpha)
- RIGI (RNA sensor RIG-I)
- SEMA4A (semaphorin 4A)
- NTN4 (netrin 4)
- PLEKHA5 (pleckstrin homology domain containing A5)
- FUS (FUS DNA/RNA binding protein)
- SPAG9 (sperm associated antigen 9)
- RNF213 (ring finger protein 213)
- CALM2 (calmodulin 2)
- LRRC23 (leucine rich repeat containing 23)
- AGAP1 (ArfGAP with GTPase domain, ankyrin repeat and PH domain 1)
- GPC6 (glypican 6)
- PLCB1 (phospholipase C beta 1)
- RBPJ (recombination signal binding protein for immunoglobulin kappa J region)
- CRK (CRK proto-oncogene, adaptor protein)
- NFE2L2 (NFE2 like bZIP transcription factor 2)
- RCOR1 (REST corepressor 1)
- LTBP1 (latent transforming growth factor beta binding protein 1)
- NPAS2 (neuronal PAS domain protein 2)
- ABL2 (ABL proto-oncogene 2, non-receptor tyrosine kinase)
- EXOC4 (exocyst complex component 4)
- TM4SF1 (transmembrane 4 L six family member 1)
- ATXN1 (ataxin 1)
- PARP14 (poly(ADP-ribose) polymerase family member 14)
- IFI27 (interferon alpha inducible protein 27)
- TMSB4X (thymosin beta 4 X-linked)
- BICD1 (BICD cargo adaptor 1)
- FHIT (fragile histidine triad diadenosine triphosphatase)
- YWHAZ (tyrosine 3-monooxygenase/tryptophan 5-monooxygenase activation protein zeta)
- SFRP1 (secreted frizzled related protein 1)
- FBXO11 (F-box protein 11)
- IFIH1 (interferon induced with helicase C domain 1)
- MAP1B (microtubule associated protein 1B)
- NUCKS1 (nuclear casein kinase and cyclin dependent kinase substrate 1)
- RAD51B (RAD51 paralog B)
- LY6E (lymphocyte antigen 6 family member E)
- HIVEP2 (HIVEP zinc finger 2)
- NAV1 (neuron navigator 1)
- PARD3 (par-3 family cell polarity regulator)
- IL6ST (interleukin 6 cytokine family signal transducer)
- NRIP1 (nuclear receptor interacting protein 1)
- TMEM156 (transmembrane protein 156)
- ATF6 (activating transcription factor 6)
- PSD3 (pleckstrin and Sec7 domain containing 3)

Gene set: Diammonium Glycyrrhizinate_SW 900
Diammonium Glycyrrhizinate perturbation in SW 900 cell line (Tahoe Therapeutics)
